# CPC008 MCF7 24H-vu0413247-1-10.0

Organism: Homo sapiens
Source: Enrichr library LINCS L1000 Chem Pert
Set type: genes differentially expressed after treatment with a drug or compound
Resource: https://clue.io/

Up-regulated or higher (72):
- AAGAB (alpha and gamma adaptin binding protein)
- AASS (aminoadipate-semialdehyde synthase)
- ADCYAP1 (adenylate cyclase activating polypeptide 1)
- ALG8 (ALG8 alpha-1,3-glucosyltransferase)
- ANAPC5 (anaphase promoting complex subunit 5)
- ARHGAP19 (Rho GTPase activating protein 19)
- ARHGAP35 (Rho GTPase activating protein 35)
- ATP2A3 (ATPase sarcoplasmic/endoplasmic reticulum Ca2+ transporting 3)
- ATXN2L (ataxin 2 like)
- BRD3OS (BRD3 opposite strand)
- CACNA1A (calcium voltage-gated channel subunit alpha1 A)
- CAPRIN1 (cell cycle associated protein 1)
- CBX3 (chromobox 3)
- CFH (complement factor H)
- CIZ1 (CDKN1A interacting zinc finger protein 1)
- CLEC16A (C-type lectin domain containing 16A)
- CLTA (clathrin light chain A)
- CNPPD1 (cyclin Pas1/PHO80 domain containing 1)
- COIL (coilin)
- CTNNAL1 (catenin alpha like 1)
- CXCR5 (C-X-C motif chemokine receptor 5)
- CYP1A2 (cytochrome P450 family 1 subfamily A member 2)
- DHX38 (DEAH-box helicase 38)
- DSN1 (DSN1 component of MIS12 kinetochore complex)
- FGA (fibrinogen alpha chain)
- FOXM1 (forkhead box M1)
- GCLC (glutamate-cysteine ligase catalytic subunit)
- HHLA1 (HHLA1 neighbor of OC90)
- IL12A (interleukin 12A)
- ITGA2 (integrin subunit alpha 2)
- ITIH4 (inter-alpha-trypsin inhibitor heavy chain 4)
- KDM4A (lysine demethylase 4A)
- KIF15 (kinesin family member 15)
- KIF22 (kinesin family member 22)
- KNG1 (kininogen 1)
- KRT4 (keratin 4)
- LOC100499177
- LOX (lysyl oxidase)
- LSM14A (LSM14A mRNA processing body assembly factor)
- MAGI1 (membrane associated guanylate kinase, WW and PDZ domain containing 1)
- MAPRE3 (microtubule associated protein RP/EB family member 3)
- MARS1 (methionyl-tRNA synthetase 1)
- MRPL15 (mitochondrial ribosomal protein L15)
- MVB12B (multivesicular body subunit 12B)
- NOP14-AS1 (NOP14 antisense RNA 1)
- NPAS2 (neuronal PAS domain protein 2)
- NPPB (natriuretic peptide B)
- NPRL3 (NPR3 like, GATOR1 complex subunit)
- NRXN3 (neurexin 3)
- NT5C (5', 3'-nucleotidase, cytosolic)
- NYX (nyctalopin)
- OTOF (otoferlin)
- PARM1 (prostate androgen-regulated mucin-like protein 1)
- PPP1CA (protein phosphatase 1 catalytic subunit alpha)
- PRPF18 (pre-mRNA processing factor 18)
- PTGES (prostaglandin E synthase)
- PTPRC (protein tyrosine phosphatase receptor type C)
- RENBP (renin binding protein)
- RGS9 (regulator of G protein signaling 9)
- SEC63 (SEC63 protein translocation regulator)
- SERPINA6 (serpin family A member 6)
- TAF4 (TATA-box binding protein associated factor 4)
- TAF6 (TATA-box binding protein associated factor 6)
- TANC2 (tetratricopeptide repeat, ankyrin repeat and coiled-coil containing 2)
- TOX4 (TOX high mobility group box family member 4)
- VCAM1 (vascular cell adhesion molecule 1)
- XPNPEP1 (X-prolyl aminopeptidase 1)
- ZNF10 (zinc finger protein 10)
- ZNF33B (zinc finger protein 33B)
- ZWINT (ZW10 interacting kinetochore protein)
- ZXDB (zinc finger X-linked duplicated B)
- ZXDC (ZXD family zinc finger C)

Down-regulated or lower (105):
- TSPAN6 (tetraspanin 6)
- CENPS (centromere protein S)
- POLE2 (DNA polymerase epsilon 2, accessory subunit)
- CEP83 (centrosomal protein 83)
- ADSS2 (adenylosuccinate synthase 2)
- CXCR3 (C-X-C motif chemokine receptor 3)
- LSR (lipolysis stimulated lipoprotein receptor)
- PKLR (pyruvate kinase L/R)
- ACAT2 (acetyl-CoA acetyltransferase 2)
- HADHB (hydroxyacyl-CoA dehydrogenase trifunctional multienzyme complex subunit beta)
- BAP1 (BRCA1 associated deubiquitinase 1)
- CD7 (CD7 molecule)
- DCP1A (decapping mRNA 1A)
- RPL18 (ribosomal protein L18)
- CCL18 (C-C motif chemokine ligand 18)
- CIB2 (calcium and integrin binding family member 2)
- GSTM1 (glutathione S-transferase mu 1)
- ERAP1 (endoplasmic reticulum aminopeptidase 1)
- MTCL1 (microtubule crosslinking factor 1)
- DENND3 (DENN domain containing 3)
- CISD1 (CDGSH iron sulfur domain 1)
- NRTN (neurturin)
- NRSN2 (neurensin 2)
- AFM (afamin)
- PTMA (prothymosin alpha)
- HESX1 (HESX homeobox 1)
- GAPDH (glyceraldehyde-3-phosphate dehydrogenase)
- ABCC6 (ATP binding cassette subfamily C member 6)
- BLNK (B cell linker)
- CACNB1 (calcium voltage-gated channel auxiliary subunit beta 1)
- PIN1 (peptidylprolyl cis/trans isomerase, NIMA-interacting 1)
- ARHGEF18 (Rho/Rac guanine nucleotide exchange factor 18)
- BTF3 (basic transcription factor 3)
- CGGBP1 (CGG triplet repeat binding protein 1)
- ARPC2 (actin related protein 2/3 complex subunit 2)
- STK38 (serine/threonine kinase 38)
- PRDM2 (PR/SET domain 2)
- AP1M2 (adaptor related protein complex 1 subunit mu 2)
- CREBZF (CREB/ATF bZIP transcription factor)
- AMZ2 (archaelysin family metallopeptidase 2)
- CLUL1 (clusterin like 1)
- ATG9A (autophagy related 9A)
- BLVRA (biliverdin reductase A)
- BACE2 (beta-secretase 2)
- MPZL1 (myelin protein zero like 1)
- CCDC33 (coiled-coil domain containing 33)
- HADH (hydroxyacyl-CoA dehydrogenase)
- SOX11 (SRY-box transcription factor 11)
- FBXO9 (F-box protein 9)
- AGAP2 (ArfGAP with GTPase domain, ankyrin repeat and PH domain 2)
- BLOC1S1 (biogenesis of lysosomal organelles complex 1 subunit 1)
- RPA1 (replication protein A1)
- WASHC4 (WASH complex subunit 4)
- COG7 (component of oligomeric golgi complex 7)
- SMARCA4 (SWI/SNF related BAF chromatin remodeling complex subunit ATPase 4)
- DNAI2 (dynein axonemal intermediate chain 2)
- DLEC1 (DLEC1 cilia and flagella associated protein)
- ATP2A3 (ATPase sarcoplasmic/endoplasmic reticulum Ca2+ transporting 3)
- CUL5 (cullin 5)
- EDA2R (ectodysplasin A2 receptor)
- NR4A2 (nuclear receptor subfamily 4 group A member 2)
- EPB41L1 (erythrocyte membrane protein band 4.1 like 1)
- H4C4 (H4 clustered histone 4)
- BCKDHB (branched chain keto acid dehydrogenase E1 subunit beta)
- HEBP1 (heme binding protein 1)
- DOCK6 (dedicator of cytokinesis 6)
- CFLAR (CASP8 and FADD like apoptosis regulator)
- RREB1 (ras responsive element binding protein 1)
- MAP3K12 (mitogen-activated protein kinase kinase kinase 12)
- RETREG2 (reticulophagy regulator family member 2)
- CDADC1 (cytidine and dCMP deaminase domain containing 1)
- GABRR2 (gamma-aminobutyric acid type A receptor subunit rho2)
- METRN (meteorin, glial cell differentiation regulator)
- CD207 (CD207 molecule)
- TBC1D31 (TBC1 domain family member 31)
- CCDC106 (coiled-coil domain containing 106)
- CCHCR1 (coiled-coil alpha-helical rod protein 1)
- DHRS2 (dehydrogenase/reductase 2)
- ERBB3 (erb-b2 receptor tyrosine kinase 3)
- TICAM1 (TIR domain containing adaptor molecule 1)
- ARIH2 (ariadne RBR E3 ubiquitin protein ligase 2)
- OPLAH (5-oxoprolinase, ATP-hydrolysing)
- UFM1 (ubiquitin fold modifier 1)
- ATP2B2 (ATPase plasma membrane Ca2+ transporting 2)
- MRPS16 (mitochondrial ribosomal protein S16)
- LLPH (LLP homolog, long-term synaptic facilitation factor)
- CIRBP (cold inducible RNA binding protein)
- CREB3L1 (cAMP responsive element binding protein 3 like 1)
- FOXD2 (forkhead box D2)
- ZNF329 (zinc finger protein 329)
- CREBBP (CREB binding lysine acetyltransferase)
- CASP2 (caspase 2)
- ATP2B1 (ATPase plasma membrane Ca2+ transporting 1)
- DR1 (down-regulator of transcription 1)
- RAI14 (retinoic acid induced 14)
- TMCO1 (transmembrane and coiled-coil domains 1)
- ARL4C (ARF like GTPase 4C)
- BCLAF1 (BCL2 associated transcription factor 1)
- ZNHIT3 (zinc finger HIT-type containing 3)
- SATB1 (SATB homeobox 1)
- ZNF287 (zinc finger protein 287)
- PAK4 (p21 (RAC1) activated kinase 4)
- CDK19 (cyclin dependent kinase 19)
- HLF (HLF transcription factor, PAR bZIP family member)
- BMP15 (bone morphogenetic protein 15)
